# BRD-K69932463_AZD-8055_MDAMB231_24_h_0.04_um

Organism: Homo sapiens
Source: Harmonizome dataset LINCS L1000 CMAP Signatures of Differentially Expressed Genes for Small Molecules
Set type: small molecule perturbation
Association: gene-small molecule associations by differential expression of gene following small molecule perturbation
Measurement: gene expression by L1000 assay

Increased expression (61):
JAG1, HBP1, KCNMA1, PLPP3, PLAT, CD9, KRT8, DDX3Y, NPIPB3, SPARC, RPS6KA2, TGFBR2, ATM, WASF3, COBL, BHLHE41, CRYBG1, MGP, ERBB2, ANK3, PAPSS2, EAPP, ZNF91, TNS3, RPS4Y1,
LDLR, TM4SF1, TIMP3, PDGFC, NFKB2, MAOB, FN1, SERPINA1, SLC2A3, SULT1A1, ITGAV, SOX9, HMGCS1, FMOD, PEG3, AMIGO2, SRGN, SQSTM1, SULT1C2, 1060P11.3, DCUN1D4, TNC, IDS, TSPAN31, MACF1,
TPP1, ABCC3, EIF1AY, MYC, ANXA1, PRKCQ, EGFR, ANXA4, KCNN4, TNFSF10, LDOC1

Decreased expression (34):
ADM, CASP10, CDC25A, CDC42, CENPU, CFH, DDIT4, EIF5A, G0S2, GCH1, GSTA1, HOXA5, HOXC6, HP, IL13RA2, IL1R2, ITGAE, JMJD6, KRT13, MECOM, NDC80, PCDH9, PRAME, PRKCB, PTGS2,
RAB5IF, RGS5, SLC2A5, TCP1, TSPAN13, TUBG1, TWIST1, UAP1, VRK1
